Genes Up-Regulated In HD Grade 4 Markers In Human Caudate Nucleus (HG-U133A) GSE3790
Homo sapiens, Enrichr library HDSigDB Human 2021

Study: GSE3790
Set type: gene signatures collected for Huntington's disease research
Resource: https://www.hdinhd.org/

Genes (404):
SGPL1, AHNAK, LSM6, CAPN2, PCSK5, RNF19A, JADE1, LAMA4, PHKB, SUMO2, LGR4, SUCLG2, PLIN1, VCAN, HDAC1, ACOX1, MYRIP, TUG1, ANKHD1, AEBP1, STAG1, OSBPL11, PTMA, HADHB, FAHD2B,
FAT1, RPLP1, HSPB8, RGR, CTNNB1, VSTM4, PLCH1, DHCR7, SART3, AGT, ID2, PPP1R3D, BCLAF1, MRPL20, KPNB1, AP1S2, ACSBG1, TP53BP2, MTMR3, ADD3, PON3, DAZAP2, LBHD1, MAT2A, KDSR,
SMAD5, PHGDH, ERLIN2, PAX6, MYZAP, PRKY, ABCB7, SEC22B, ZFAND5, SYNC, KMT2A, FAHD2A, PLPP3, CYP2J2, DAG1, RAB29, SMIM7, SORD, SON, DRC11, ZNF22, ARHGEF6, POLA1, PCYOX1, FADS1,
TOB2, PPFIA1, RHOC, NTM, MYOT, CCDC93, SPCS2, AKR7A2, ZBTB5, CEBPZ, SDR39U1, PIK3IP1, TCF7L2, PAH, THUMPD1, CDH2, ST13P5, PGM1, CMC4, VEZF1, PBXIP1, RPS23, EIF4EBP3, EED, HYI,
ATRAID, SPON1, SLC44A1, IL17RB, PON2, ALDH6A1, LPAR4, EZR, HNRNPD, EXOSC8, SYNCRIP, CSGALNACT1, SSPN, MYO6, MYBL1, NSFL1C, PRCP, KCNN2, NOTCH2, AHCYL1, PIK3R1, PALB2, SOX5, ORAI3, SRP72,
UBXN7, TST, STAG2, NKTR, TRA2A, BLVRA, SDC4, ARRB1, RYK, ATP6V0E1, KRR1, HBP1, CPT2, RWDD1, POU2F1, THOC2, VAMP5, RAMP1, PRKD3, AGO1, GLUD2, STK38, RASL12, SEC14L2, MTIF2,
TMBIM6, HAUS7, CRB1, MRPS14, WASHC4, LGALS1, LUC7L2, RMI1, RAPGEF3, TCF4, RBPMS, UNG, MARCKS, ZNF287, MAPRE1, RBL2, HNRNPR, RPS4X, SERPINE2, LUC7L3, H3-5, SLCO1A2, RECQL, TCF7, KANK1,
FOLR1, AFF1, PFDN5, GOLM1, EEF1D, AQP4, FERMT2, POLR2M, ANKHD1-EIF4EBP3, RAB13, PRPF40A, CPQ, SF1, ITGB5, RWDD3, COA4, ZNF880, CDC42SE1, PARD3, SUZ12, LEPROT, SNED1, SRPX, CSRP1, SAP18,
CLEC4A, BCL2, ADGRA3, IL20RA, F2RL1, FOXO1, NDP, ASCL1, TOX4, BBX, ZBTB20, SORL1, PRKX, NIPBL, TRPS1, CEP350, ZNF268, DBI, PPP2R5C, ADCY2, PRDX1, EIF5B, ST7, CYP39A1, SEC62,
RPL27A, PHACTR2, PDLIM5, CTSF, ATP1A2, PLCE1, ZNHIT6, SYT17, CCDC59, HSDL2, BMPR1A, RO60, EMID1, PMVK, FGFR3, EFCAB14, PHIP, ST13, TAF1B, MYLK, MAGI2, TTC4, GPM6B, SERTAD3, RAB14,
CYP4F3, KCNJ8, BAG5, CKAP4, MXI1, GRK3, MYO10, NACC2, PAICS, CALML4, KDM5A, PRDX6, BCL10, STK3, U2AF1, WDR43, GRAMD1C, TASOR, QKI, TMEM47, PHF20, RALBP1, KANK2, FXR1, CBY1,
EMX2, PTTG1IP, FARP1, NAB1, ST13P4, ENDOD1, CLNS1A, ENDOU, BDH2, SNX5, NFAT5, CALD1, MCUR1, TMED1, MARCHF8, PDCD4, ALDH9A1, AHCYL2, LTBP1, ACACB, NUCKS1, IL6ST, RASSF4, ZNF24, RHOBTB3,
EHBP1, FAM13A, CLCN3, SCAF11, MSX1, GOLIM4, CCDC88A, KLHL24, SEPTIN6, NFIB, MT3, TMT1A, USP1, MOXD1, GCOM1, SYF2, TSN, SLC25A36, PNISR, ARFIP1, SERBP1, TAX1BP3, TNPO1, ADAMTSL3, IGSF1,
AZGP1, ID4, PAK2, FXYD1, PATZ1, EAF2, GPR17, TNIK, PLA2G5, RUFY1, GMNN, TCEA1, DDR1, SCAF8, INSR, SH3BGR, DYNLT1, ZEB1, PDE4DIP, WWOX, THAP7, CRYL1, PGAM2, GMPR, MROH7,
AKT3, SNX7, USP8, CTH, GLUD1, MGAT4C, NEBL, ANXA3, PPIG, ZNF484, SLC22A5, HNRNPH1, STX8, HSBP1, PCDH9, NEK1, DDAH2, PDLIM2, ANTKMT, CAMK2G, CSRP2, NET1, ECI1, RNASE4, CAST,
NUP43, AKR7A3, ITPR2, MMUT, NINJ1, H3-3A, TDG, ARL4A, RAB31, NEMP1, NPAS3, DDX17, PBLD, HEPH, BMP7, SEPHS1, MAX, SPAG9, NUTF2, AKR7L, PMP2, NOP53, OSBPL3, SIRT1, ATP2B4,
RPL5, ANGPT1, GLYR1, RIN2
